DHX58
Homo sapiens, CM4AI KOLF21J CRISPRi Gene Perturbation Atlas, Harmonizome

Up-regulated genes (280):
SPATA45, CD19, RTN4RL1, GRIK3, CCPG1, OSR2, RGS8, ASB4, EPHA5, NIPAL4, TET1, ABTB2, DACH1, CYP2B6, SLC30A4, ERP27, ZNF703, ZNF500, FAM177A1, C1QTNF9, CD1C, NOTUM, ITLN1, DNASE1L3, CCL5,
GPR151, HAVCR1, INSRR, MCCD1, BRD8, PNLIPRP1, SCGB1A1, TMEM147, TRAPPC12, CRYAA, SHTN1, DMTN, WDR44, NKX2-6, IL4I1, GAL3ST2, SAXO1, PNMA6F, GPR35, LHX5, TRIM60, PRR20G, BLOC1S6, CLDN34, TSPAN1,
TDRD6, VPS36, MUC22, OPN4, SEH1L, DEGS2, PKDCC, GNG5, TEX12, NAT2, NDST4, TOMM20L, GARIN1A, NKX2-8, DEFB131B, DKK1, PRDM10, SERPINA5, WNT2, HIGD1C, CFB, VGLL2, CYP2A6, CLEC18B, KCTD20,
PCDHB13, BTC, PARP16, ARSH, SPMIP10, SLC12A3, DCT, MAML3, PRDM9, WWOX, UBE2F, FPR1, ASPA, MYT1L, SMIM23, MAB21L2, AKAP11, OR4D9, ZNF646, MC4R, MAGEC3, TYROBP, TIFA, FYB1, GNL3L,
URAD, PACSIN1, DNAH10, EMCN, CIBAR1, TLR7, NDUFA5, ABHD1, CFC1, DPRX, MYF6, MMP13, ZNF692, TMEM40, FSHR, FGB, SCARA5, NPIPB8, ATP13A5, CD22, RBM24, HTT, SLC4A1AP, POMC, SLC2A2,
PKIB, PRRT4, PCDH12, FAM25C, TSLIG1, APPL1, DPP10, BEND4, NTRK1, CHST9, CASP8, CSRP3, HEY1, WDR64, FGF21, CST1, ERVV-2, KLRF1, VAMP2, EFNA5, COA1, AUTS2, MIDEAS, C8orf48, COL9A2,
GPC3, SLC22A9, RGS21, DHRS4, EDN3, SLX1A, CSGALNACT2, RTL8B, TREX2, CTNNA2, HES2, NADK2, ZNF208, CEMIP2, SEMA6A, NKX2-1, SPNS3, MRPL22, TOMT, KIF5C, CSTL1, PYHIN1, AGAP4, SELP, GNAT3,
TAFA4, DCDC1, ANKK1, IFT56, KLF2, LRRIQ4, CGB3, SOST, UPK3A, NLRP1, DRD5, FST, AREG, NBPF8, GRIA2, UCP1, CD53, ZACN, NR6A1, OR2B11, PLK2, NPAS3, TDRD10, STOX2, FCER2,
DRC5, ZFP57, HBG2, SFRP2, SYN2, ACAA1, PRDM16, TPBG, OSTN, RGS22, FEZF2, SPINK14, ACTN1, MOSPD3, MYO16, ZNF407, ALYREF, KCNK7, IYD, PSORS1C2, PRSS22, FOLR1, SGCA, MSMP, C1QL2,
TLR4, RFPL2, EAF1, ISL2, RFX6, RAX2, MYO7B, ALOX12B, ATF6, CCDC42, SOX14, PGAM4, MYH13, PCDHA3, SLC17A3, GAD2, FABP12, OR10K1, SERPINB3, CADM1, IMPG1, SEC14L3, TIMD4, TBC1D3L, AMH,
CD34, SLC26A4, CDRT15L2, SLC10A6, MYL4, SNAI2, C11orf42, SMPD1, ADGRL1, DES, ADAM30, MPO, FOXC1, C4BPA, DDA1, HPCAL4, C20orf204, KCNK15, OR5H6, NYX, CXCL11, CD177, PEMT, SHOX2, F5,
SEPTIN14, PSMA8, IL17F, OVOL3, ANKRD54
